Organism: Homo sapiens
Source: Enrichr library Old CMAP
Set type: genes differentially expressed after treatment with a drug or compound
Resource: http://www.broadinstitute.org/cmap/

Up-regulated or higher (100):
AKAP10, AKAP13, AP5Z1, ARHGAP6, ATP2C2, ATP6V1D, BAZ1B, BCL2L11, BICD1, C22orf46P, CACNG4, CBL, CDC14A, CEP162, CHRNA4, CLCN6, CNR2, COL6A1, CPEB1, DLG5, DOCK5, EAF2, ELL, ENTPD1, FARP2,
FAS, FLJ11292, GATA2, GLE1, GPC3, HABP4, HDAC7, HDAC9, HOXA4, IL1RAP, KCNAB2, KCTD13, KIAA1659, KLHL22, KPNA5, KRT19P2, LIMK2, LRP1, MAF, MATN3, MED25, MIR9-1HG, MRM1, MTRF1L, MUC1,
MVB12B, NBEAL2, NF2, NSUN6, OSTF1, OVGP1, PASK, PEX6, PIAS4, PIGL, PIK3R1, PLEKHF1, PNPLA4, PSG4, PTPN12, RAB11FIP3, RAB40AL, RAD51B, RBM19, RHOT2, RRAGB, RTEL1, RUNX1, SCN1B, SEC24D,
SEMA3C, SLC24A1, SLC48A1, SLC9A2, SMG6, SNCA, SOCS3, SPATA1, SPATA2L, SREK1IP1, SSTR3, TAF9B, TLN2, TMEM231, TMEM47, TMEM63A, TMT1A, TNFRSF25, TRAPPC14, UNC119, VAMP2, VARS1, ZNF280A, ZNF428, ZNF79

Down-regulated or lower (100):
- FAM120C (family with sequence similarity 120 member C)
- MAP3K3 (mitogen-activated protein kinase kinase kinase 3)
- DLK1 (delta like non-canonical Notch ligand 1)
- JUP (junction plakoglobin)
- MB (myoglobin)
- PROSER1 (proline and serine rich 1)
- CRELD1 (CRELD disulfide isomerase 1)
- ZC3H12A (zinc finger CCCH-type containing 12A)
- DCAF4 (DDB1 and CUL4 associated factor 4)
- AKR1B1 (aldo-keto reductase family 1 member B)
- SMARCD3 (SWI/SNF related BAF chromatin remodeling complex subunit D3)
- CIRSR (corepressor of RBPJ and splicing regulator)
- RAD9A (RAD9 checkpoint clamp component A)
- CTDP1 (CTD phosphatase 1)
- SSBP3 (single stranded DNA binding protein 3)
- MX1 (MX dynamin like GTPase 1)
- ARMCX2 (armadillo repeat containing X-linked 2)
- CAPN15 (calpain 15)
- EPN3 (epsin 3)
- ATAD2B (ATPase family AAA domain containing 2B)
- C1QTNF1 (C1q and TNF related 1)
- PPAN (peter pan homolog)
- NXPE3 (neurexophilin and PC-esterase domain family member 3)
- CYP17A1 (cytochrome P450 family 17 subfamily A member 1)
- HINFP (histone H4 transcription factor)
- WNT7A (Wnt family member 7A)
- FBXO2 (F-box protein 2)
- S100A14 (S100 calcium binding protein A14)
- PTK6 (protein tyrosine kinase 6)
- MED15 (mediator complex subunit 15)
- C10orf88 (chromosome 10 open reading frame 88)
- STAR (steroidogenic acute regulatory protein)
- SCD5 (stearoyl-CoA desaturase 5)
- LINC01711 (long independently transcribed non-coding RNA 1711)
- ZNF574 (zinc finger protein 574)
- METTL25B (methyltransferase like 25B)
- GPATCH3 (G-patch domain containing 3)
- AOPEP (aminopeptidase O (putative))
- RPAP1 (RNA polymerase II associated protein 1)
- C1orf56 (chromosome 1 open reading frame 56)
- DNMBP (dynamin binding protein)
- ABTB2 (ankyrin repeat and BTB domain containing 2)
- ANTKMT (adenine nucleotide translocase lysine methyltransferase)
- FLCN (folliculin)
- CNTRL (centriolin)
- RSPH14 (radial spoke head 14 homolog)
- P3H1 (prolyl 3-hydroxylase 1)
- FBXW7 (F-box and WD repeat domain containing 7)
- TMC7 (transmembrane channel like 7)
- BCAS3 (BCAS3 microtubule associated cell migration factor)
- PPP2R3B (protein phosphatase 2 regulatory subunit B''beta)
- MVP (major vault protein)
- FPGS (folylpolyglutamate synthase)
- EFNA3 (ephrin A3)
- NTSR1 (neurotensin receptor 1)
- KIRREL1 (kirre like nephrin family adhesion molecule 1)
- FGD1 (FYVE, RhoGEF and PH domain containing 1)
- HLX (H2.0 like homeobox)
- PPP4R3B (protein phosphatase 4 regulatory subunit 3B)
- KIAA0753 (KIAA0753)
- SCARA3 (scavenger receptor class A member 3)
- HSD3B2 (hydroxy-delta-5-steroid dehydrogenase, 3 beta- and steroid delta-isomerase 2)
- BTBD2 (BTB domain containing 2)
- NT5DC3 (5'-nucleotidase domain containing 3)
- PLAC1 (placenta associated 1)
- BAHCC1 (BAH domain and coiled-coil containing 1)
- DNAAF11 (dynein axonemal assembly factor 11)
- TASP1 (taspase 1)
- KIF13B (kinesin family member 13B)
- ZNF34 (zinc finger protein 34)
- FBXL15 (F-box and leucine rich repeat protein 15)
- ALDH3A1 (aldehyde dehydrogenase 3 family member A1)
- SESN1 (sestrin 1)
- THBS3 (thrombospondin 3)
- KDM5C (lysine demethylase 5C)
- CALCOCO1 (calcium binding and coiled-coil domain 1)
- FUZ (fuzzy planar cell polarity protein)
- DYNC1I1 (dynein cytoplasmic 1 intermediate chain 1)
- ONECUT2 (one cut homeobox 2)
- DYRK3 (dual specificity tyrosine phosphorylation regulated kinase 3)
- B4GALNT1 (beta-1,4-N-acetyl-galactosaminyltransferase 1)
- ULK1 (unc-51 like autophagy activating kinase 1)
- VWA1 (von Willebrand factor A domain containing 1)
- SLC12A9 (solute carrier family 12 member 9)
- RHPN1-AS1 (RHPN1 antisense RNA 1)
- TUBA3D (tubulin alpha 3d)
- P2RX5 (purinergic receptor P2X 5)
- CCDC69 (coiled-coil domain containing 69)
- ABCA3 (ATP binding cassette subfamily A member 3)
- CUL9 (cullin 9)
- XYLT2 (xylosyltransferase 2)
- NDE1 (nudE neurodevelopment protein 1)
- TBC1D12 (TBC1 domain family member 12)
- NEDD4 (NEDD4 E3 ubiquitin protein ligase)
- EEIG1 (estrogen-induced osteoclastogenesis regulator 1)
- MAPK3 (mitogen-activated protein kinase 3)
- SLC41A3 (solute carrier family 41 member 3)
- TMEM242 (transmembrane protein 242)
- LYPD1 (LY6/PLAUR domain containing 1)
- DKFZP547G183

Gene set: Trolox C-7304
